Gene list: BD-41-DB55_10uM
Species: Homo sapiens
Database: Harmonizome dataset NIBR DRUG-seq U2OS MoA Box Gene Expression Profiles
Description: Dose=10uM, Akt Inhibitor MK2206, AKT inhibitor;Protein Kinase B (PKB/Akt) Inhibitors targeting AKT1, AKT2, AKT3 (Novartis, 24964624)
Link: https://pubchem.ncbi.nlm.nih.gov/compound/24964624
Set type: drug perturbation
Association: gene-drug perturbation associations by differential expression of gene following drug perturbation
Measurement: gene expression by RNA-seq

Increased expression (60):
- MT2A (metallothionein 2A)
- NNMT (nicotinamide N-methyltransferase)
- KISS1 (KiSS-1 metastasis suppressor)
- TIMP1 (TIMP metallopeptidase inhibitor 1)
- CCN2 (cellular communication network factor 2)
- NPC2 (NPC intracellular cholesterol transporter 2)
- KRT17 (keratin 17)
- COL4A2 (collagen type IV alpha 2 chain)
- IGFBP7 (insulin like growth factor binding protein 7)
- ABHD14A-ACY1 (ABHD14A-ACY1 readthrough)
- GRN (granulin precursor)
- CTSB (cathepsin B)
- CLTB (clathrin light chain B)
- IL18 (interleukin 18)
- VAT1 (vesicle amine transport 1)
- CST3 (cystatin C)
- ABTB1 (ankyrin repeat and BTB domain containing 1)
- COMMD4 (COMM domain containing 4)
- ITGB5 (integrin subunit beta 5)
- TAGLN (transgelin)
- C19orf33 (chromosome 19 open reading frame 33)
- DHCR7 (7-dehydrocholesterol reductase)
- C6orf15 (chromosome 6 open reading frame 15)
- ETV4 (ETS variant transcription factor 4)
- HTN3 (histatin 3)
- C5orf46 (chromosome 5 open reading frame 46)
- TSTD1 (thiosulfate sulfurtransferase like domain containing 1)
- BEX2 (brain expressed X-linked 2)
- QPRT (quinolinate phosphoribosyltransferase)
- IER3 (immediate early response 3)
- YIPF3 (Yip1 domain family member 3)
- CTSL (cathepsin L)
- VPS28 (VPS28 subunit of ESCRT-I)
- ITGA3 (integrin subunit alpha 3)
- CSRP1 (cysteine and glycine rich protein 1)
- SPSB3 (splA/ryanodine receptor domain and SOCS box containing 3)
- TGM2 (transglutaminase 2)
- FDPS (farnesyl diphosphate synthase)
- HDAC5 (histone deacetylase 5)
- KIFC3 (kinesin family member C3)
- ILK (integrin linked kinase)
- RPL37A (ribosomal protein L37a)
- PMEPA1 (prostate transmembrane protein, androgen induced 1)
- SLC29A1 (solute carrier family 29 member 1 (Augustine blood group))
- SQSTM1 (sequestosome 1)
- C12orf57 (chromosome 12 open reading frame 57)
- FIS1 (fission, mitochondrial 1)
- MVD (mevalonate diphosphate decarboxylase)
- MCRIP1 (MAPK regulated corepressor interacting protein 1)
- RPS28 (ribosomal protein S28)
- RPS15 (ribosomal protein S15)
- CNFN (cornifelin)
- PIGT (phosphatidylinositol glycan anchor biosynthesis class T)
- RPL37 (ribosomal protein L37)
- TSPO (translocator protein)
- DYSF (dysferlin)
- POLD4 (DNA polymerase delta 4, accessory subunit)
- RPL18 (ribosomal protein L18)
- RPL18A (ribosomal protein L18a)
- SMIM29 (small integral membrane protein 29)

Decreased expression (11):
DDIT4, COTL1, RRM2, SRFBP1, S100A10, CDKN3, ASRGL1, BIRC5, CCND2, TMSB4X, SRPK1
